# CRCGN010_HEPG2_24H:H06

Organism: Homo sapiens
Source: Harmonizome dataset Carcinogenome Chemical Perturbation Carcinogenicity Signatures
Set type: small molecule perturbation
Association: gene-small molecule perturbation associations by differential expression of gene following small molecule perturbation
Measurement: gene expression by L1000 assay

methenamine 1.24 um perturbation at 24 h in HEPG2 (Carcinogenome)

Increased expression (29):
- CCL2 (C-C motif chemokine ligand 2)
- CYCS (cytochrome c, somatic)
- PPARG (peroxisome proliferator activated receptor gamma)
- INPP4B (inositol polyphosphate-4-phosphatase type II B)
- MAMLD1 (mastermind like domain containing 1)
- SOCS2 (suppressor of cytokine signaling 2)
- NR3C1 (nuclear receptor subfamily 3 group C member 1)
- PNKP (polynucleotide kinase 3'-phosphatase)
- CSK (C-terminal Src kinase)
- RPP38 (ribonuclease P/MRP subunit p38)
- DHX29 (DExH-box helicase 29)
- ABCC5 (ATP binding cassette subfamily C member 5)
- TIAM1 (TIAM Rac1 associated GEF 1)
- NOTCH1 (notch receptor 1)
- GATA3 (GATA binding protein 3)
- AXIN1 (axin 1)
- RAB21 (RAB21, member RAS oncogene family)
- P4HTM (prolyl 4-hydroxylase, transmembrane)
- ZFP36 (ZFP36 zinc finger CCCH-type)
- ADGRE5 (adhesion G protein-coupled receptor E5)
- PLSCR1 (phospholipid scramblase 1)
- DENND2D (DENN domain containing 2D)
- AGL (amylo-alpha-1,6-glucosidase and 4-alpha-glucanotransferase)
- POLG2 (DNA polymerase gamma 2, accessory subunit)
- TREM1 (triggering receptor expressed on myeloid cells 1)
- HMOX1 (heme oxygenase 1)
- NGRN (neugrin, neurite outgrowth associated)
- MAP7 (microtubule associated protein 7)
- MCM3 (minichromosome maintenance complex component 3)

Decreased expression (21):
ZNF586, CASP7, ST6GALNAC2, SLC35F2, OXA1L, SLC25A13, RBM15B, NT5DC2, COG2, HERPUD1, TLR4, POLR2I, PRPF4, LDHD, VAT1, CCNB2, WASHC4, FHL2, KDM3A, GNAS, PPOX
